Organism: Homo sapiens
Source: Enrichr library LINCS L1000 Chem Pert
Set type: genes differentially expressed after treatment with a drug or compound
Resource: https://clue.io/

Up-regulated or higher (76):
IMPDH1, WDR26, DNTTIP2, COCH, EP300, AP3D1, KRT8P12, CSF2RA, EIF3M, CNOT6, ICA1, CIB2, ACO2, KIF15, IL17RC, KLHL9, HSD17B11, PRKAG2, KCNJ5, HEY1, TERF2IP, NPY, EIF4B, NRIP3, RALBP1,
SCYL3, PPIC, LSM14A, NOX1, TP53BP1, ASMTL, AAK1, ACTL7A, PRRC2C, EAF2, FZD7, ADH5, MARS1, CDC14A, GZMA, CAPRIN1, OAS1, PPID, ASAP3, GIT2, CSN2, IDS, NR2E3, ERBIN, ADGRE5,
STX1A, NRP1, TM4SF1, RENBP, DNMT3L, C5, RRP8, NTRK2, ERLIN1, NFKBIB, POU3F3, AKR1C2, FBXO9, ATG3, ENTREP3, GCFC2, URI1, MRPL24, JUN, GRIK1, DCAF10, CASKIN2, ALDH3A1, GHITM, GRID2,
NPAS1

Down-regulated or lower (54):
LHCGR, ZNF839, BZW1, EPS8, FKBP1A, CEP290, AMDHD2, CACNB2, NPBWR2, AKR1C1, ANGEL2, ACAT2, RAB11FIP2, HLTF, ZNF586, LDB3, KCNK5, CREBL2, CENPC, PNLIPRP2, HEBP1, CHRNA4, KLHL20, ASIC2, SLC38A7,
PLPBP, FAM149B1, TJP1, TGOLN2, PPP2R2D, KPNA6, CDC40, UTP25, FPR2, AGAP2, H2BC8, CDC42BPA, HLF, TRPM3, CYP39A1, CTNNA1, EML3, AKAP9, GABRP, HNRNPL, DAG1, PMP22, IL13RA1, ITFG2, CUL4B,
ARFGAP1, ATP6V0E1, C6orf62, NOSIP

Gene set: CPC006 LOVO 6H-tpca-1-10.0
